Set: Clobetasol propionate_SW 900
Species: Homo sapiens
Database: Harmonizome dataset Tahoe Therapeutics Tahoe 100M Perturbation Atlas
Description: Clobetasol propionate perturbation in SW 900 cell line (Tahoe Therapeutics)
Set type: drug perturbation
Association: gene-drug perturbation associations by differential expression of gene following drug perturbation
Measurement: gene expression by RNA-seq

Increased expression (100):
FN1, FKBP5, IRAK3, NRG1, HMGA2, SAMD4A, TANC2, ABCA1, HIPK2, HOMER2, ASPH, RBMS3, VCL, EFNA5, IL6ST, TMEM156, BIRC3, FNDC3B, AKAP12, EPS8, GLUL, PRELID2, ACSL1, GBE1, OSMR,
TNS3, TOP1, PLCB1, ITGA1, FTH1, ASAP1, JAK2, RUNX2, SLC44A1, STK39, RNF145, MBNL1, TBC1D8, PTK2, FNDC3A, SNTB1, FRY, IRS2, KLHL5, DPYD, ZBTB16, NRP1, DIP2C, MYH9, ENAH,
SSBP2, TAS2R14, SIPA1L1, MAML2, PDLIM5, ERRFI1, CLASP1, DOCK5, CCND3, NRIP1, HPCAL1, AHNAK, MT1X, AEBP2, SORT1, MMAB, SCNN1A, TFPI, CDH11, ERGIC1, HIF1A, ZMYND8, PTPN12, NPAS2, PALLD,
NEBL, LIMCH1, ZFYVE28, MT1E, PAG1, ZSWIM6, LRMDA, RBPJ, TGM2, DNAH5, MAP3K5, RAD51B, HIVEP2, SMYD3, CHST15, B4GALT5, ABCC3, TRIO, FGD4, LOX, PTPRJ, TBL1XR1, NAV2, SPIDR, BICD1

Decreased expression (100):
- GAPDH (glyceraldehyde-3-phosphate dehydrogenase)
- NDRG1 (N-myc downstream regulated 1)
- PTMA (prothymosin alpha)
- CYP1B1 (cytochrome P450 family 1 subfamily B member 1)
- FTL (ferritin light chain)
- PTGS2 (prostaglandin-endoperoxide synthase 2)
- CXCL8 (C-X-C motif chemokine ligand 8)
- VIM (vimentin)
- HSP90B1 (heat shock protein 90 beta family member 1)
- HLA-B (major histocompatibility complex, class I, B)
- RPS6 (ribosomal protein S6)
- B2M (beta-2-microglobulin)
- HSPA5 (heat shock protein family A (Hsp70) member 5)
- SQSTM1 (sequestosome 1)
- TMSB10 (thymosin beta 10)
- TPT1 (tumor protein, translationally-controlled 1)
- RPLP1 (ribosomal protein lateral stalk subunit P1)
- RPL31 (ribosomal protein L31)
- RPL37A (ribosomal protein L37a)
- PABPC1 (poly(A) binding protein cytoplasmic 1)
- ITGA2 (integrin subunit alpha 2)
- RPS19 (ribosomal protein S19)
- EXT1 (exostosin glycosyltransferase 1)
- IER3 (immediate early response 3)
- RPL35A (ribosomal protein L35a)
- RPL9 (ribosomal protein L9)
- RPS8 (ribosomal protein S8)
- S100A6 (S100 calcium binding protein A6)
- RPL12 (ribosomal protein L12)
- HSP90AA1 (heat shock protein 90 alpha family class A member 1)
- RPS24 (ribosomal protein S24)
- PRRC2C (proline rich coiled-coil 2C)
- RPS29 (ribosomal protein S29)
- IFI27 (interferon alpha inducible protein 27)
- RPL28 (ribosomal protein L28)
- MAP1B (microtubule associated protein 1B)
- RPL19 (ribosomal protein L19)
- RPS3 (ribosomal protein S3)
- RPS25 (ribosomal protein S25)
- RPS27 (ribosomal protein S27)
- RPL11 (ribosomal protein L11)
- RPL23 (ribosomal protein L23)
- LMNA (lamin A/C)
- RPS12 (ribosomal protein S12)
- RPL26 (ribosomal protein L26)
- RPS21 (ribosomal protein S21)
- EIF1 (eukaryotic translation initiation factor 1)
- HMGA1 (high mobility group AT-hook 1)
- NUCKS1 (nuclear casein kinase and cyclin dependent kinase substrate 1)
- LOC112694756 (uncharaterized LOC112694756)
- S100A10 (S100 calcium binding protein A10)
- RPS23 (ribosomal protein S23)
- UQCRB (ubiquinol-cytochrome c reductase binding protein)
- ARL6IP1 (ARL6 interacting reticulophagy regulator 1)
- GNAS (GNAS complex locus)
- RPLP2 (ribosomal protein lateral stalk subunit P2)
- RPL36 (ribosomal protein L36)
- FNBP1 (formin binding protein 1)
- RACK1 (receptor for activated C kinase 1)
- RPL34 (ribosomal protein L34)
- RPL8 (ribosomal protein L8)
- RPS16 (ribosomal protein S16)
- NAP1L1 (nucleosome assembly protein 1 like 1)
- RPS27A (ribosomal protein S27a)
- TPI1 (triosephosphate isomerase 1)
- RPL37 (ribosomal protein L37)
- SOX4 (SRY-box transcription factor 4)
- AHR (aryl hydrocarbon receptor)
- PKM (pyruvate kinase M1/2)
- RPL32 (ribosomal protein L32)
- RPL38 (ribosomal protein L38)
- ERO1A (endoplasmic reticulum oxidoreductase 1 alpha)
- TMSB4X (thymosin beta 4 X-linked)
- CD44 (CD44 molecule (IN blood group))
- RPS11 (ribosomal protein S11)
- DUSP5 (dual specificity phosphatase 5)
- RPS20 (ribosomal protein S20)
- S100A9 (S100 calcium binding protein A9)
- RPLP0 (ribosomal protein lateral stalk subunit P0)
- POLR2A (RNA polymerase II subunit A)
- HILPDA (hypoxia inducible lipid droplet associated)
- VEGFA (vascular endothelial growth factor A)
- ENO2 (enolase 2)
- LGALS1 (galectin 1)
- SERF2 (small EDRK-rich factor 2)
- TXNIP (thioredoxin interacting protein)
- TXNRD1 (thioredoxin reductase 1)
- RPL36A (ribosomal protein L36a)
- TFPI2 (tissue factor pathway inhibitor 2)
- RPL7A (ribosomal protein L7a)
- MRPS6 (mitochondrial ribosomal protein S6)
- P4HB (prolyl 4-hydroxylase subunit beta)
- BASP1 (brain abundant membrane attached signal protein 1)
- BHLHE40 (basic helix-loop-helix family member e40)
- CDCP1 (CUB domain containing protein 1)
- RPS5 (ribosomal protein S5)
- CD63 (CD63 molecule)
- CHCHD2 (coiled-coil-helix-coiled-coil-helix domain containing 2)
- RPL36AL (ribosomal protein L36a like)
- COX4I1 (cytochrome c oxidase subunit 4I1)
